CPC008 VCAP 6H-ncgc00185087-01-10.0
Homo sapiens, Enrichr library LINCS L1000 Chem Pert

Set type: genes differentially expressed after treatment with a drug or compound
Resource: https://clue.io/

Up-regulated or higher (26):
APBB2 ARL8B CCND2 CDC45 DGCR6L DNMT1 DYRK2 GTF2E2 GYPA HSPH1 IDUA KCNK1 MTCL1 NPEPL1 PRX PTPRF REEP4 RPA1 RREB1 TAX1BP1 TEF XBP1 ZNF783 ZNHIT2 ZNHIT6
ZWINT

Down-regulated or lower (15):
PPP2R3C, CENPS, DDO, PIGB, CHRNA4, CPNE1, JADE2, CDC42EP2, OXCT1, ATXN7L1, ADD3, TERF2IP, TIMM9, CD84, SMNDC1
